# LRRC75A

Organism: Homo sapiens
Source: CM4AI KOLF21J CRISPRi Gene Perturbation Atlas, Harmonizome

Up-regulated genes (255):
ABCB1, AKR1B10, ALDH3B1, ALOX5AP, ANKRD53, APOBEC3D, ARF5, ARHGEF9, ASTL, ATOH8, AVPR2, B4GALNT1, BMX, BNIPL, BOP1, BTG4, C10orf67, C11orf16, C17orf107, C1orf146, C3AR1, C5orf58, CA7, CABCOCO1, CACNG2,
CC2D2B, CCDC13, CCDC87, CCNG1, CD19, CD69, CDKN2C, CFAP141, CGB7, CHRNA5, CHST5, CIMIP4, CLDN2, CLDN9, CLEC20A, CLEC9A, CLINT1, CNIH2, CNOT3, CNPY2, CNTNAP4, COL19A1, COMMD6, COPS9, CPHXL,
CPHXL2, CREB3L3, CRIP1, CSDC2, CTBP1, CYP2C19, CYP3A43, DCT, DDC, DEGS2, DLL4, DLX4, DNAH7, DRD1, EMC1, EMC10, EPPIN, EZHIP, F13B, FAM124B, FAM131C, FAM209B, FASTKD2, FCER1G, FGF9,
FOSB, FTH1, FUNDC1, GABBR2, GAPDH, GLT6D1, GMFG, GP5, GUCY2D, H3C1, H4C3, HINT1, HLX, HSPA12B, HTR3B, IFNK, IGFBP2, IQGAP2, IRX1, ITIH2, JAML, JSRP1, KDELR1, KLHL10, KLHL11,
KLK3, KRT14, KRT78, LANCL3, LARS1, LAX1, LCN1, LDHAL6A, LHX1, LNX2, LONP1, LPAR5, MAB21L2, MAG, MAGEA4, MAGIX, MAP9, MC5R, MCOLN1, MITF, MMP12, MORC1, MRPS10, MS4A4E, MTDH,
NELL1, NLRP1, NOP16, NOTCH2NLB, NPIPB7, NR1I3, NRGN, NTRK2, NUDCD3, NYAP2, OLIG1, OR10AG1, OR2AJ1, OR6F1, ORM2, OSGIN1, OXCT2, P2RY8, PAGE4, PANO1, PCDHA5, PCDHGB6, PDE1B, PDF, PDIA3,
PDZK1IP1, PGBDF, PGRMC1, PIWIL1, PNLIPRP1, PNMT, POLE4, POTEJ, PPHLN1, PRG4, PRPF38A, PRPF40B, PTGER1, PUS1, RAMACL, RAPSN, RGS11, RHOJ, RIMBP2, RLN1, RNASEH1, RPL13A, RPL22, RPL23A, RPL29,
RPL6, RPL7A, RPS14, RPS18, RPS23, RPS24, RPS5, RRH, RSAD2, RTL8C, SCNN1B, SERF2, SERPINB10, SHE, SHISA3, SIX2, SLAIN1, SLAMF7, SLC30A4, SLC38A8, SLC5A11, SLC6A1, SLCO2B1, SMAD1, SMIM10L2B,
SMIM32, SMN1, SMPD1, SNED1, SNN, SOBP, SPACA9, SPAG6, SPANXN4, SPEF1, SPHK1, SPHKAP, SPN, SPOCD1, SRA1, ST18, STING1, SULT1A2, SYNPO2L, SYTL4, TBC1D3L, TBX6, TDRD1, TEX101, TF,
THBD, THEMIS, TLCD3A, TLN1, TLR6, TM4SF20, TMC8, TMEM176A, TMEM191C, TMEM238L, TMEM88, TMIE, TNMD, TRPV5, TSSK3, TTC22, TTF1, TTR, UBAP1, UGT3A1, VDAC3, VKORC1L1, VSTM2A, VWA2, WFDC8,
WIZ, XIRP2, ZBTB16, ZNF385A, ZP1
